Organism: Homo sapiens
Source: Enrichr library LINCS L1000 Chem Pert Consensus Sigs
Set type: genes differentially expressed after treatment with a drug or compound
Resource: https://maayanlab.cloud/sigcom-lincs/#/Download

Up-regulated or higher (246):
ACAT2, ADD3, ADGRL2, ADK, AFP, AGT, AHSG, AK4, AKAP7, ALDH5A1, ALOX5AP, ANP32A, ANP32E, APOA2, APOLD1, ARMCX6, ARPC4, ASPH, ATP5F1C, ATP6AP1, AZU1, BAMBI, BCAS3, BCL2A1, BEX1,
CAPZB, CCNF, CCNG1, CD200, CD59, CD9, CDC42, CDC42SE1, CDH1, CDKN1B, CEACAM6, CEP70, CHMP3, CHMP4A, CLEC11A, CLNS1A, CMPK1, COCH, COMT, CPA3, CRELD2, CRNN, CST7, CTNNB1, CUL4B,
CX3CL1, CXADR, CXCL8, CYFIP1, CYP4F3, DCP2, DEFB1, DIPK1A, DUSP2, ECM1, EGF, EIF1AY, ENC1, ENG, ENO1, ERAP2, EYA2, F2R, F8, FABP7, FAM162A, FAM171A1, FAR2, FBP1, FGB,
FGFR4, FGG, FMO2, FOXC1, FTO, GABRP, GALNT1, GATA2, GCA, GDI2, GJA1, GLDC, GLRB, GMDS, GPM6A, GPM6B, GPR65, GSTM3, HACD1, HILPDA, HMGA1, HOMER1, HOPX, HPGD, HTRA1,
ID4, IDI1, IFI44L, IFI6, IFITM2, IGLL1, IKZF1, IL17RB, IL1RN, IL33R, KCNJ2, KDM3A, KRT13, KRT15, KRT19, KRT5, KRT6A, LCN2, LEF1, LEPR, LMNB1, LRRC8B, LRRN3, LTA4H, LTBP1,
LTBP3, LZTS3, MAL, MAMLD1, MARCKS, MARCKSL1, MBD5, MCTP1, MICA, MLF1, MMP12, MS4A3, MS4A4A, MSMO1, MYB, NAMPT, NAV2, NDRG2, NEBL, NMB, NME4, NQO1, NR2F1, NXT2, PAPSS2,
PDE4B, PDE8B, PDGFC, PDIA6, PDLIM1, PEX11A, PFKL, PFN2, PGAM1, PHLDA1, PHLDA2, PI3, PIK3R1, PJA2, PKM, PLCB1, PLEKHB1, PLGRKT, PLOD2, PLSCR1, PMEL, PPP1R3C, PPP3CB, PRG2, PRNP,
PTX3, QKI, RAB25, RAI14, RARRES1, RBL2, RCAN1, RCN2, REEP5, RGS1, RIDA, RIT1, RNASE3, RNF167, RPS5, RSL1D1, S100A10, S100A7, S100A8, S100A9, SCD, SELE, SERPINB2, SERPINI1, SESN1,
SET, SFN, SHCBP1, SIRT3, SLC2A3, SLC39A4, SLC5A6, SNX11, SORD, SORT1, SOX9, SPP1, SPRR3, SRGN, SSBP2, SSX2IP, STC2, STK26, SUCLG1, SUMO3, TACSTD2, TALDO1, TBXA2R, TF, TGFBR3,
TJP2, TM4SF1, TMEM164, TMPRSS11E, TNFSF4, TREM1, TSPO, TSPYL4, TTC3, TYR, TYRP1, UBE2G2, USP46, VDAC1, VPREB1, WIF1, WSB2, WWOX, YME1L1, YWHAZ, ZMYND11

Down-regulated or lower (247):
SLC4A4, REG1A, MTUS1, NUDT9, FBLN2, ATXN2, JAM3, GREM1, C3, NDN, MUC2, AHNAK2, CHRDL1, CDSN, EIF3B, CAPN2, SLC38A1, TFF3, FABP4, HSPA9, FBLN1, RGS16, ABCA8, KCNJ15, AMIGO2,
ITPR3, MGLL, CXCL14, PLA2G2A, FKBP4, CD36, HOXC6, CXCL9, SPINK1, MEOX2, TFF1, CBFA2T3, GPNMB, NVL, ABHD6, SPOCK1, TSPAN1, CREB1, TNFRSF17, MAP3K7CL, TMEM132A, TMT1A, ERBIN, NFATC3, AKR1C2,
TXNRD1, ADGRG2, ZEB1, OSBPL10, GDF15, TRIB3, L1CAM, ITGA6, CYP1A1, FGFR1, CYCS, IL1R2, ITPR2, SLC16A1, FRZB, HSPB8, CUX1, MSMB, DOCK9, EGR1, NEFM, TSPAN13, SPON1, CHST2, FGL2,
ITGA3, MMP2, HMGCS1, SHC1, DEGS1, TGFBI, PLAAT3, LPAR1, DNM1L, ABCC5, SLC20A1, CD320, FABP6, GALNT6, MFAP4, BTBD3, PXN, CYP1B1, SLC7A8, INA, ITIH5, APOD, AKR1C1, CD55, TXNIP,
MFAP5, SST, FCRL2, HLA-DQA1, EAPP, TMEM260, SMPDL3A, TLN1, MAOA, EDN3, CALML5, PLAAT4, CD8A, ADH1B, SEC62, AKAP12, E2F2, GAL, NGDN, TPPP3, FZD2, MAP3K9, PTPRE, CD44, CNIH4,
CD1B, FMOD, S100A4, KIF20A, MICU2, TESK1, SLCO3A1, IGF1, PLA2G4C, ST6GALNAC2, GAREM1, CCDC86, COL14A1, CIAO3, PCSK5, CELSR1, IRF8, GLB1L2, GOLM1, DSE, SETBP1, RNPEP, DCLK1, DENND1B, TSPAN8,
CCR2, TENT4A, ANKRD10, FBXL12, FBXO28, ALDH1A1, COMP, AHNAK, MMP3, CALCA, GCG, SLC30A1, SLC26A2, ARNT2, TIMM9, TMEM70, TRIM36, PPP4R3A, IDE, FLRT2, CHRNA3, TUBG1, COL2A1, SEMA3C, POLR2I,
SMC1A, FNBP1, DEFA5, CASP10, DPP4, LIMA1, SLBP, FGF13, CD40, AQP8, CDS1, PTGER3, ASS1, ADCY9, RETREG1, THBS4, GCNT3, RBM34, CA12, OSBPL3, SCG5, IARS2, JCHAIN, C2CD2, PDPN,
TP53BP2, CASP8, TBC1D9, PCSK6, DDX3X, FAM193A, PRUNE2, G0S2, MUC4, PKP2, PLPP1, MUC5B, CFH, FSD1, KANK2, FA2H, HOXD1, NAT1, ERBB3, PEX5, FBXL14, IL13RA2, FUT8, P2RX5, EMC7,
CD1E, KRT20, SLIT2, IPO13, PTPN13, ITM2C, RRAD, ZDHHC11, RAPGEF5, PAWR, NPTX2, CILP, CHP2, REC8, C1QTNF3, NNMT, POU2AF1, DNAJA3, GPRC5C, CRLF1, CLEC2B, STK10

Gene list: Anidulafungin
